tanespimycin-1650
Homo sapiens, Harmonizome dataset CMAP Signatures of Differentially Expressed Genes for Small Molecules

Set type: small molecule perturbation
Association: gene-small molecule associations by differential expression of gene following small molecule perturbation
Measurement: gene expression by microarray

Increased expression (99):
ABCG4, ABHD17B, ALDH3A2, ANK3, APOE, APOLD1, ARAP1, ARHGEF17, ARID3B, ARTN, ASAP3, ATF7IP, ATP6V1C1, BAHCC1, BAIAP2, BMP10, CASP2, CFLAR, CNOT4, CORT, CTNS, DBT, DNMT3A, DSCAM, EFHD1,
EPB41L2, ERO1A, EVA1B, FBXO22, FLOT1, FSCN1, GLP1R, GOLGA2, GRIK5, GRPR, H4C4, HIP1, HLCS, HOMER3, HOXC10, ICAM1, KCNK5, KIF2A, KLF3, KRT6B, LIMK2, LRP5L, LYPD1, MAP4K2, MAP6D1,
MAPK8, MARCKS, MDM2, MET, METTL5, MLLT10, MORN1, MPPED2, MSL3, NEB, NFIB, NOX1, PALM, PBXIP1, PDGFB, PHF21A, PIM1, POFUT1, POLL, PRKAR2A, RBM5, RETREG1, RIN2, SASH1, SAYSD1,
SCGB2A2, SLC52A1, SMIM14, SNX2, SREBF2, SRPRA, TMCC2, TOX4, TUBA3C, TUBGCP3, TWF1, VGF, WDHD1, WHRN, ZBTB6, ZDHHC14, ZFP36L2, ZFYVE9, ZNF276, ZNF287, ZNF3, ZNF442, ZNF446, ZNF701

Decreased expression (97):
TRPM4, RWDD2A, ERN2, LCP1, ALG12, MIS18BP1, XAB2, PPIP5K1, BPHL, RNF170, ZC3H3, IL15RA, MAP3K3, CALCOCO1, LSM14B, ASB9, DYNC2H1, CRADD, NBEAL2, RANBP17, OTUB2, RPAP2, TOP6BL, STIMATE, ANP32A-IT1,
PLD3, IMPDH1, FAAP24, CEP170B, C1orf159, HSD17B1, BAHD1, CTSC, IGFBP6, NKAIN1, RNF123, LNPEP, GDAP2, RGP1, ABTB2, XRCC3, GIT1, PRMT7, CRY2, LYPLA2P1, SIL1, ALOX12P2, WDCP, SLC37A1, GALK1,
ZCWPW1, SLC29A3, WARS2, ODF2, FANCE, IRF2, SCML2, RFTN1, ZNF747, CCDC9, POLH, TCTN1, IP6K1, FSTL3, TPST1, LIN7B, AHDC1, SLC35F5, CAMTA2, SNUPN, CLUHP3, MYO1E, HLA-J, SPAG4, PARD6A,
RNF19A, POMGNT1, DNAJB2, EVPL, MAP3K20, SOWAHC, AFF4, DGCR11, TLN1, SUN2, MVD, ARHGAP45, KMT5A, THRAP3, ACAD10, KATNIP, ORAI3, BMP4, FCHO1, DTX4, RNPEPL1, CTDP1
